Larotrectinib_NCI-H2030
Homo sapiens, Harmonizome dataset Tahoe Therapeutics Tahoe 100M Perturbation Atlas

Larotrectinib perturbation in NCI-H2030 cell line (Tahoe Therapeutics)

Set type: drug perturbation
Association: gene-drug perturbation associations by differential expression of gene following drug perturbation
Measurement: gene expression by RNA-seq

Increased expression (100):
GRAMD1B, AKAP12, P4HB, DYNC1H1, ERO1A, FTH1, PDE4D, SPTBN1, HSP90AB1, IGFBP3, TPM3, ITGA2, KTN1, KIF5B, HSPA5, SLC2A3, PYGL, PLOD2, HSP90B1, HSPA8, PDIA6, MACF1, EEF2, HSP90AA1, FMNL2,
HNRNPA1, EEF1A1, FGB, PDIA3, MYH9, WWOX, YBX1, RPS6, FGA, MKI67, APLP2, CYP24A1, MYOF, APP, ATP11A, STAT3, DGKD, TOP2A, CLU, CFLAR, ZNF292, TGFB2, CCL5, TLN1, SRRM2,
CITED2, YWHAZ, HNRNPU, LDHA, HIF1A, EIF4G1, ELL2, NPC1, EIF3A, NAMPT, PM20D1, HYOU1, TPD52, EZR, AHR, BNIP3, BNIP3L, RNF145, HNRNPM, FNBP1L, EEF1G, NCKAP1, BZW2, KMT2E, CCT3,
RPL3, HNRNPR, IQGAP1, AXL, TCIM, ARHGEF12, MAP3K20, GAN, PTPRJ, TLK1, RSPO3, KLC1, PCBP1, PRELID2, RPL37A, PPP2R2A, EIF4G2, RPS12, WAC, OPTN, ENO1, LMAN1, ANXA1, MLLT10, IRAK2

Decreased expression (100):
ROBO2, GAPDH, ACTG1, TM4SF1, IER3, TXNRD1, TFPI2, TPT1, POTEF, CXCL8, TMSB10, CYP1B1, MCL1, S100A6, SLC38A2, DOCK4, RPS21, EGR1, MYL12B, AK1, RPS24, VPS13B, BICC1, VCL, LPP,
NEDD4L, ARIH1, AHNAK, PABPC1, LOC102724023, RPLP0, USP34, RPL35A, ZBTB20, PITPNC1, MTHFD1L, PTMA, MYL12A, EIF1, KYNU, NF1, SRGAP1, S100A10, BASP1, SUPT3H, CAVIN1, NEGR1, RAB1A, KCNQ5, IGFBP4,
COXFA4L3, DENND4A, TBC1D8, ARPC2, SLC35F3, CDK12, RPS25, DDX5, EIF4G3, ATP5F1B, COTL1, NAV3, ABL2, GLIS3, AP3B1, CALU, RPS4Y1, BABAM2, CDKAL1, TMEM263, RASAL2, RPL9, SERF2, RPS15, GLS2,
ZNF644, RPS23, MORF4L2, PSMA7, STRN3, NDUFB3, HNRNPC, RAB10, SEC31A, NABP1, RPL31, YWHAB, BIRC6, ASH1L, MSRB3, DSCAM, COPA, INO80, NNMT, LRPPRC, SQSTM1, NR4A1, ANKRD12, KCNMA1, RPS10
